Experiment: TAL1 KD JURKAT HUMAN GSE72299 RNASEQ UP
Species: Homo sapiens
Database: ChEA3 benchmark signatures
Content: genes that go up after a single transcription factor is knocked out, knocked down or overexpressed (GEO study)

Genes (440):
EIF4G1, CBFA2T3, CELF1, VCP, ELOF1, YBX1, TP53I11, PARVG, H1-0, WDR90, POLM, TMSB10, TFRC, CCT3, STK17A, FTL, SLC25A21, PRPF8, ATP1A3, BCR, HSPH1, BCL11B, RAPGEF1, COPA, NUCB2,
USP11, LCK, GAK, SEC13, AEBP1, OAZ1, EZH2, EIF3CL, NACA, DGKA, DGKZ, KMT2D, CREBBP, HNRNPH1, HNRNPK, SON, MYO9B, MAT2A, NMT1, SERINC5, ATG16L2, RBBP4, BAZ1B, MTRNR2L8, CAPRIN1,
TBC1D2B, STAT6, AKNA, ACADVL, MARF1, DNMT3A, HNRNPL, TNK2, DDX5, ASS1, TAPBP, HNRNPC, DDX17, HSPA9, CHTF18, CPSF7, HSP90AA1, SUGP2, GNAS, BSDC1, GOLGA3, TRPC4AP, KIF21B, RAD9A, CALR,
NXF1, ADAR, HLA-A, RTL6, SYTL1, XRCC5, EIF1, MAP7D1, CDK5RAP3, ILF3, ATXN1L, TTLL3, SAFB2, INTS1, ARL4C, CIZ1, CLK1, SAFB, STIP1, SEC24C, UFD1, FUS, SEC61A1, HSP90AB1, ZBTB40,
CASC3, EIF4A1, CLK3, PTPRC, MARCKSL1, MAN2A2, ULK1, TLE3, TBC1D20, INPPL1, CLTC, EIF2S2, AP1G2, MAPKAPK2, PGD, MTRNR2L6, WDR6, NOP56, HIPK1, ARF1, PPP1R15B, HYOU1, MTCH1, CBX6, LARP1,
PTOV1, DNM1, GSTP1, HERC2P2, HSPA4, DHCR7, PARP1, RNF187, ATF4, FHIP2B, CCT7, MAVS, MLXIP, AKAP8L, NFKBIA, KMT2B, BAG6, BRD4, PGGHG, RIMS3, BLTP2, HSF1, CHD4, SPNS1, FNBP4,
CYTH2, DNM2, PCBP1, LENG8, PDS5A, NCKAP1L, PNN, PLCG1, DAZAP1, ARHGAP33, FLNB, RACK1, SLC12A7, SLC3A2, CUL9, PSMB2, STXBP2, DDX3X, MT-ND5, H3-3B, SFPQ, CPSF1, TMEM259, EIF3C, PCGF3,
CSNK1E, DCTN1, SMG5, MAGED1, NRDC, RPS3A, GLUL, SLC7A5, MTRNR2L12, CD81, TMSB4X, SNRNP200, RBM5, SRPRA, SERF2, ZMIZ2, MYL6, CLINT1, GNAI2, ATXN2L, EIF3I, MLLT1, NOMO3, MFGE8, KHDC4,
CCDC88C, SBF1, ATP1A1, NUP98, PABPN1, TUBGCP6, SURF4, ATP5F1B, LRP12, GATA3, SUPT6H, ARHGDIA, FTH1, NOLC1, PI4KA, HLA-B, TPT1, NUMA1, TOX4, SARS2, STIM1, CNKSR3, ZNF609, ERN1, SLC1A5,
GRB2, TNFAIP3, MT-ND1, ZFHX3, PIEZO1, RANBP2, DDX24, CC2D1A, U2AF2, ERGIC1, AKAP17A, CD3D, DNAJB1, UBE2G2, SLIT1, MSN, NCOR2, EIF4G2, RPL9P8, SNRNP70, GRAMD1A, PRRC2C, POLR2A, GUK1, SLC25A29,
UBA1, MTRNR2L1, STX16, RPL26, PSMB4, RPS6, BAZ2A, EXOC7, FKBP4, LETM1, SMARCC2, PRAME, ABCA7, TYK2, TRAF4, LDHB, ZBED4, RCC2, CIAO3, KCNAB2, CXCR4, TXNRD1, GOLGA8B, PRRC2A, RTN4,
PRDX1, CDC37, LARS1, BSG, PSMD11, FAM53B, SMARCA4, LEF1, DCAF8, CHST11, ELOVL5, RBCK1, SUPT5H, HSPA5, REPIN1, MAPK8IP3, PKD1P6, TALDO1, MBOAT7, SOX4, AP2B1, TCF7L1, PML, IRF2BP2, UBAP2L,
CDK11B, UBC, MLLT6, IRAK1, YARS1, CCNL2, RHPN1, ENTPD4, TAF1C, ATP2A3, MAP4, PLEKHB2, B2M, CSNK1A1, MTSS2, PSMD3, SF3B1, ACIN1, CYFIP2, RPS18, NBEAL2, ADGRL1, KDM6B, UBB, SRRM1,
DDX39B, FLNA, TMBIM6, TFDP2, TCF12, BCOR, MYB, DENND4B, RPL28, RTN3, ATF5, MAP4K4, SF3A1, SETD5, GIGYF1, PHRF1, GPX4, SRSF4, SRRM2, TRAF3, NUP153, FBRS, CSNK1D, CHD2, RHOT2,
STAT3, CCAR2, BIRC3, PTK7, IL2RG, ARCN1, KARS1, STRN4, EIF5A, SF3B2, FMNL1, NFE2L1, HDAC6, HSPA8, MTRNR2L10, NSUN5P1, H3-3A, DUS1L, ARFGAP3, RPL7L1, AARS1, AP2M1, TCP1, ST13, MARS1,
H1-10, ARHGAP45, USP20, DVL1, SDF4, RPL6, PTTG1IP, BRD2, LONP1, CDK6, SRSF5, CIC, WIZ, ANXA6, METAP1, ANKRD11, FAM117A, RBM33, GTF2I, MTRNR2L4, SMARCC1, LTBP4, ACAP3, DDB1, USP22,
MTRNR2L11, CHD8, ABCC1, CSDE1, UBE2H, NISCH, FAM193B, CCAR1, PTBP1, PPP6R1, EPB41, PRPF6, DNAJA1, DVL3, MSL1, NPIPA1, GLYR1, CTSD, NARS1, PSME3, MCM3AP, HLA-C, LASP1, EIF6, IP6K2,
ZAP70, CNBP, RPS19, GDI1, RBM48, NUFIP2, XPOT, TXLNA, PFN1, PRMT1, DBN1, KAT2A, HGS, UPF1, FCHSD2
